Screen: Tumor suppressor genes in MEF, Mutation: HrasG12V (ETG15461)
Species: Mus musculus
Database: BioGRID ORCS
Description: KO of the hit genes causes increased growth in an E1A;HrasG12V,p53 tumor environment, suggesting that normal function of the gene is tumor suppressive
Cells: MEF (Embryonic Fibroblast Cell Line)
Setup: Implantation to Mouse Model, 3 Weeks, Mutation: HrasG12V (ETG15461)
Phenotype: tumorigenicity
Library: TSAG library (CRISPRn, knockout, Cas9)
Format: in vivo, positive selection
Genes scored: 89
Analysis: CasTLE
Hit criterion: Score.1 (CasTLE Effect) > 0.0 AND Score.2 (p-Value) < 0.05
Study: Bieging-Rolett KT (2020), PMID 33157015

Hits (11):
- Zmat3 (zinc finger matrin type 3): CasTLE Effect 7.4
- Dennd2c (DENN domain containing 2C): CasTLE Effect 4.9
- Ldhb (lactate dehydrogenase B): CasTLE Effect 4.8
- Gss (glutathione synthetase): CasTLE Effect 4.4
- Sytl1 (synaptotagmin-like 1): CasTLE Effect 4.05
- Cyfip2 (cytoplasmic FMR1 interacting protein 2): CasTLE Effect 3.9
- Mapkapk3 (mitogen-activated protein kinase-activated protein kinase 3): CasTLE Effect 2.8
- Siva1 (SIVA1, apoptosis-inducing factor): CasTLE Effect 2.25
- Ttc28 (tetratricopeptide repeat domain 28): CasTLE Effect 2
- Slc19a2 (solute carrier family 19 (thiamine transporter), member 2): CasTLE Effect 1.4
- Mgmt (O-6-methylguanine-DNA methyltransferase): CasTLE Effect 1.3
